Gene list: CPC016 A549 24H-cyclosporine-10.0
Species: Homo sapiens
Database: Enrichr library LINCS L1000 Chem Pert
Set type: genes differentially expressed after treatment with a drug or compound
Resource: https://clue.io/

Up-regulated or higher (66):
AAK1, ABCB6, ADAMTS8, ADH5, AFF1, ALG12, ANG, ARHGEF3, ARID5A, ASRGL1, ATF4, ATP6V0A2, ATXN10, BARX2, BCAN, BCR, BMP7, BRD3OS, BTF3P11, C2CD5, C5, CALM1, CBLL1, CCDC85B, CCL25,
CD164, CD84, CDHR1, CEP83, CNTN1, CREB1, CROCC, CYP2A6, DCAF10, DNAH9, DNTTIP2, DRD2, DYNLL1, EIF1AX, EIF4B, EPN2, ERLIN1, GDI2, GGCX, GRID2, HNRNPA3, HUS1, IFNGR1, IPO9, ITGA5,
JUN, LINC01565, LINC03124, MAIP1, MARS1, NEU2, PDLIM1, POLE2, PRKAG2, RRP8, SNCA, STX1A, TATDN2, THAP11, TRIM13, XPNPEP2

Down-regulated or lower (37):
ABCE1, ACO2, AGL, AIF1, AKTIP, ATP5MJ, AURKA, BBLN, BCLAF1, BICD2, BIRC5, C19orf53, CAD, CCKBR, CES2, DRD1, EPHA3, FKBP1A, FLJ11292, FOXG1, GNPDA1, HK1, IL1R1, KIFBP, KIR2DS5,
LYST, MELK, NALF2, NR4A3, NRSN2, NRTN, PLEKHH3, PLSCR1, STK39, TADA3, TMCO1, UGDH
